Organism: Homo sapiens
Source: Harmonizome dataset CMAP Signatures of Differentially Expressed Genes for Small Molecules
Set type: small molecule perturbation
Association: gene-small molecule associations by differential expression of gene following small molecule perturbation
Measurement: gene expression by microarray

Increased expression (100):
ABCC4, ABHD6, APBB2, APBB3, APOE, AR, B3GNT3, BCL11B, C8ORF60, CAMK1, CCDC88C, CFLAR, CHKB, CLCN2, CLTA, COL5A1, CSPP1, DOCK9, DYNC2H1, EED, F8, FAM149B1, FBXL5, FCMR, FGFR1,
FOXN3, FZR1, GFER, GIT2, GPR137, GRK2, HPS4, IGHA1, IL4R, INSR, ISG20L2, KDM5A, KDM8, KLHL26, KRT19P2, LPCAT3, MINDY3, MPPE1, MPZL1, MYL4, MZF1, NDE1, NDRG2, NDST2, NOS1,
NUMA1, OAZ2, ORAI2, PAPPA2, PDK1, PDK2, PIGZ, PIK3R5, PLCD1, PLSCR3, POM121, PPIL2, PPP6R2, PRMT2, PROS1, PSD3, RAB11FIP5, RANBP17, RASSF1, RBKS, RIPOR1, RPAIN, RPH3A, RTEL1, SLC12A4,
SLC48A1, SLC7A11, SMARCA4, SSX2IP, SUGP1, SYMPK, SYNGR1, TLR5, TMPRSS2, TRAPPC14, TTC9, TUBA4B, UBE3B, UPP1, VAMP1, VLDLR, WDR62, WSCD1, XDH, XK, YY2, ZNF212, ZNF506, ZNF609, ZNF79

Decreased expression (98):
- ARHGDIB (Rho GDP dissociation inhibitor beta)
- C14orf132 (chromosome 14 open reading frame 132)
- LRCH1 (leucine rich repeats and calponin homology domain containing 1)
- GABPA (GA binding protein transcription factor subunit alpha)
- PLCB3 (phospholipase C beta 3)
- RNF25 (ring finger protein 25)
- PUS7L (pseudouridine synthase 7 like)
- CAPN15 (calpain 15)
- HP1BP3 (heterochromatin protein 1 binding protein 3)
- ACVR2B (activin A receptor type 2B)
- DGKD (diacylglycerol kinase delta)
- ATAD5 (ATPase family AAA domain containing 5)
- GLI3 (GLI family zinc finger 3)
- TSPYL2 (TSPY like 2)
- SNIP1 (Smad nuclear interacting protein 1)
- SH2D4A (SH2 domain containing 4A)
- SLCO4A1 (solute carrier organic anion transporter family member 4A1)
- SRGAP2 (SLIT-ROBO Rho GTPase activating protein 2)
- GNL3LP1 (G protein nucleolar 3 like pseudogene 1)
- EVPL (envoplakin)
- IRAK4 (interleukin 1 receptor associated kinase 4)
- ACYP2 (acylphosphatase 2)
- SNUPN (snurportin 1)
- TRAF2 (TNF receptor associated factor 2)
- FBXL15 (F-box and leucine rich repeat protein 15)
- TIMM50 (translocase of inner mitochondrial membrane 50)
- FOSL1 (FOS like 1, AP-1 transcription factor subunit)
- PRKRIP1 (PRKR interacting protein 1)
- KCNK15 (potassium two pore domain channel subfamily K member 15)
- TRPC4AP (transient receptor potential cation channel subfamily C member 4 associated protein)
- RHBDF2 (rhomboid 5 homolog 2)
- OGFRL1 (opioid growth factor receptor like 1)
- SUPT3H (SPT3 homolog, SAGA and STAGA complex component)
- ARHGAP11A (Rho GTPase activating protein 11A)
- RGS19 (regulator of G protein signaling 19)
- UGGT2 (UDP-glucose glycoprotein glucosyltransferase 2)
- ABTB2 (ankyrin repeat and BTB domain containing 2)
- TUBA3C (tubulin alpha 3c)
- WDR76 (WD repeat domain 76)
- LINC00115 (long independently transcribed non-coding RNA 115)
- CASD1 (CAS1 domain sialic acid O acetyltransferase 1)
- SIK1 (salt inducible kinase 1)
- FAM86C1P (family with sequence similarity 86 member C1, pseudogene)
- PCDHB3 (protocadherin beta 3)
- GRAMD2B (GRAM domain containing 2B)
- KRT13 (keratin 13)
- SLC25A23 (solute carrier family 25 member 23)
- ALKBH4 (alkB homolog 4, lysine demethylase)
- ZSCAN9 (zinc finger and SCAN domain containing 9)
- TPST1 (tyrosylprotein sulfotransferase 1)
- MATCAP2 (microtubule associated tyrosine carboxypeptidase 2)
- TRAF5 (TNF receptor associated factor 5)
- SLC37A1 (solute carrier family 37 member 1)
- LHPP (phospholysine phosphohistidine inorganic pyrophosphate phosphatase)
- HIRA (histone cell cycle regulator)
- ARHGEF5 (Rho guanine nucleotide exchange factor 5)
- LOC100272216
- AUH (AU RNA binding methylglutaconyl-CoA hydratase)
- CPTP (ceramide-1-phosphate transfer protein)
- PLD2 (phospholipase D2)
- VPS33A (VPS33A core subunit of CORVET and HOPS complexes)
- ZKSCAN3 (zinc finger with KRAB and SCAN domains 3)
- MAP1S (microtubule associated protein 1S)
- VASP (vasodilator stimulated phosphoprotein)
- GPHN (gephyrin)
- LRRC49 (leucine rich repeat containing 49)
- QTRT1 (queuine tRNA-ribosyltransferase catalytic subunit 1)
- ZMAT5 (zinc finger matrin-type 5)
- DDIT3 (DNA damage inducible transcript 3)
- ARL15 (ARF like GTPase 15)
- RNF141 (ring finger protein 141)
- IL17RA (interleukin 17 receptor A)
- LRRC8E (leucine rich repeat containing 8 VRAC subunit E)
- TNFSF13 (TNF superfamily member 13)
- NR2C2 (nuclear receptor subfamily 2 group C member 2)
- TCTN2 (tectonic family member 2)
- ECSIT (ECSIT signaling integrator)
- ALG12 (ALG12 alpha-1,6-mannosyltransferase)
- USP36 (ubiquitin specific peptidase 36)
- TUBA4A (tubulin alpha 4a)
- SPIDR (scaffold protein involved in DNA repair)
- BTF3P12 (basic transcription factor 3 pseudogene 12)
- SNRPC (small nuclear ribonucleoprotein polypeptide C)
- SPECC1L (sperm antigen with calponin homology and coiled-coil domains 1 like)
- FKBP5 (FKBP prolyl isomerase 5)
- MFSD12 (major facilitator superfamily domain containing 12)
- FOXC1 (forkhead box C1)
- CLSPN (claspin)
- USP5 (ubiquitin specific peptidase 5)
- MMP9 (matrix metallopeptidase 9)
- ZNF189 (zinc finger protein 189)
- SLC46A3 (solute carrier family 46 member 3)
- CAMTA1 (calmodulin binding transcription activator 1)
- FAAP100 (FA core complex associated protein 100)
- PLAC8 (placenta associated 8)
- INSIG2 (insulin induced gene 2)
- TFAP4 (transcription factor AP-4)
- GAB2 (GRB2 associated binding protein 2)

Gene set: lisinopril-7403
